ARL5B
Homo sapiens, Harmonizome dataset LINCS L1000 CMAP CRISPR Knockout Consensus Signatures

ADP-ribosylation factor-like 5B. ARL5B (ARL8) belongs to a family of proteins that are structurally similar to ADP-ribosylation factors (ARFs; see MIM 103180). ARLs and ARFs are part of the RAS superfamily of regulatory GTPases.[supplied by OMIM, Nov 2010] (NCBI Entrez Gene Database, 221079)

Link: https://ncbi.nlm.nih.gov/gene/221079
Set type: gene perturbation
Association: gene-gene associations by differential expression of gene A following perturbation of gene B
Measurement: gene expression by L1000 assay

Increased expression (249):
DNAJA3, JCHAIN, CXCL13, FXYD3, DAXX, HERPUD1, TNFSF10, SCGB2A2, MAF, IRS2, PCK1, MAGEA3, ARNT2, TOX3, BPHL, IFI27, GRB7, MT1G, CSTA, TSPAN8, WASHC4, MICAL2, SAT1, FKBP11, GABRP,
C1orf115, ADIRF, CHPT1, IRF6, PIK3IP1, H2BC5, ROBO1, SRGN, PPP3CA, ADAMDEC1, NEDD9, SCGB1D2, POU2AF1, HSD11B2, SGK1, FABP1, NPY1R, ECI2, CCL5, MME, CSF2RB, MT1X, LUM, MMP12, MT1H,
LY75, KLRB1, CD40, BASP1, TCIM, HAL, DNAJC12, PDCD4, CYP1B1, COG7, SLC26A3, TLR4, CLDN8, SNAI2, NT5E, CD52, IL7R, CRELD2, PLA2G7, EHF, GULP1, SLC44A4, OSBPL8, MPO, CXCL10,
MT1HL1, SLAMF7, TUBB2A, ARG1, RAB13, DSP, LXN, DEFB1, SERPINA1, ITK, GIMAP4, JUP, GREM1, CLC, RIN2, ADH1C, RAI14, BCL2A1, ALOX5, MT2A, BAMBI, MSMB, PIP5K1B, COL10A1, MMP9,
FOXO1, KRT5, CPS1, NCF2, MS4A1, PIK3CA, SOX9, WFDC1, MPHOSPH8, ALDH6A1, PBLD, SLC1A1, ASB13, EPCAM, HNMT, CAST, AQP9, ACOX1, ZNF267, TARP, MT1F, ELF5, F5, ENTPD1, CYP27B1,
BIRC3, RARRES1, PLA2G4A, ISG20, BTN3A3, GJA1, CPA3, DNAJB9, GPX1, GPRC5B, TBX3, SLC26A2, SERPINB5, S100A9, BTG1, NPL, CTBS, ADH1B, MMP11, RGS1, MYO1D, KRT15, PRKACB, TMEM140, KRT17,
C5AR1, CAMK2N1, BAZ1A, LIMS1, GPR171, ERI2, VNN1, PLXNC1, SPARC, CXCL11, FCN1, COBLL1, IL1RN, UROD, MFAP3L, MINPP1, APOL1, SLC15A2, ZNF652, FGFR2, AVPI1, RFNG, TMC5, CXCL9, TRIM29,
PRR15L, SPOCK1, CYP4F3, H2AC8, PRG2, MARCKS, SH3BGRL, SPIB, ASPN, GARS1, PON2, NVL, GZMK, CDH17, AKT3, FNTA, DOCK4, ECM2, VNN2, KLRK1, HBD, BLNK, DIPK1A, IFIH1, PDE4B,
IFI6, CHST15, GNG11, DCN, LYRM4, HEPH, P2RY14, SOCS2, IL2RG, DEPP1, GZMA, HSPA2, NBR1, SLC4A1, PSMA5, NPIPB3, S100A8, ZG16, APOL2, NDE1, PADI2, VTCN1, FKBP4, VEGFC, HSPH1,
MT1E, GIMAP6, BFAR, RNF144A, EAF2, CD86, SLC38A2, CYBB, LPAR6, POMZP3, ITGAV, RIPOR2, SLC17A5, ALDOB, FOS, TBC1D4, MAP1LC3B, ALCAM, AGTR1, HSPA6, MXI1, HLA-DOB, ACP3, USP15

Decreased expression (250):
CTSZ SPRED2 BEX1 ARID4A SPRY2 ELN GPX3 THBS4 HSPB8 TNNC1 BMP4 SPRY4 ACTC1 PTN HIP1 MAT2A YTHDF1 CACNA2D2 SCD DES MATN2 REEP1 TPM4 FBN2 AURKB
LPCAT1 PLK2 CHI3L1 CNPY3 MGP MGLL NFASC AMDHD2 CA3 CRABP2 PAFAH1B1 PAX6 ADGRL2 RHOBTB3 MPPED2 NHERF1 PCP4 FHL1 PNMA2 DHRS2 SLIT2 AGT GPC3 DEPTOR SKIC2
SNX7 IL13RA2 FABP7 LMNB2 ATP1A2 PKM MMP1 IRX5 P3H2 TPBG PTP4A3 STC1 ANGPT1 RTN2 IFITM2 TTN IRAK1 FAM107A TAGLN HAS2 PRL LOC283683 APH1A SPRY1 CPB1
NOTCH3 CKM VWA1 ENO2 LY6E BCAT2 PDLIM3 SLC25A32 UCP2 CALCA EEF1A2 DYNLL1 BIN1 OBSL1 LGALS1 EIF4G1 AOPEP ERBB4 COXFA4L2 DPYSL2 CRYAB KRT19 ALDH3A1 CHGB ANGPTL4
KIF1A SMYD3 HNRNPR ENPP2 PGC SCG5 S100A11 DZIP1 PYGL HNRNPA2B1 NR2F1 PHLDA1 DGCR8 NSD2 ACTA1 AMOTL2 LAMP5 SEPTIN10 MEIS1 TNC COL6A2 BST2 MYBL2 FZD2 SNTB1
CREB1 CA9 TFF2 FLNA PGGHG LY6D SUMO3 LOXL1 AKAP8 SIRT3 CTPS1 PITX1 TPM3 IMPA2 ITGB2 WFDC2 SNRNP70 SUB1 RERE RPS4Y1 TNNI1 SLC75A1 NDRG1 TNNC2 ZMAT4
SLC7A11 ESR1 OLFML2A ABCB6 TLE2 MTA1 PSRC1 KIAA0232 CIT NECTIN2 SLC2A3 PGAM1 CDH2 ACTB DLGAP5 SLC39A6 PACSIN3 FABP5 SRSF6 FUT8 GYS1 MMP2 HNRNPA0 KANK2 SPC25
ERBB3 EMP1 CFD SPEG ENC1 TENT5A MTRR BCAT1 RGS5 PCSK1 EIF4G3 SSBP2 NLGN4X SLN SRSF1 SIX1 WASHC5 STEAP3 PTBP1 NR1H2 HP NCAM1 SRC BCAP31 CEBPA
GSTA4 RBPMS PRUNE2 GRAMD4 DDX39A TUBB2B ETV5 SDC2 TSPO ADAMTS3 MPRIP MEIS2 MEN1 B4GALT6 NOVA1 LGR4 TUBB4B DAZAP1 MFAP2 CBS FBXO11 CST3 IFRD2 PLA2G2A NREP
JUND NUDT15 FAM50A HTATSF1 AHDC1 TNS1 TNNI2 FMO2 KRT18 PTGS2 LMNB1 KLHL41 CHD7 CCNA2 WASF1 SOX17 EHD2 ASPH AFP CALCB TBC1D9B SCGN EPN2 TCERG1 ZDHHC13
